# TLE2 (DataSet_02_053)

Organism: Homo sapiens
Source: KnockTF
Method: differential expression after knockdown or knockout of a transcription factor or cofactor; direction is not given

Most changed genes, in the source's order (500):
KRT78, ZCCHC18, B3GALT5, PAG1, TFEC, CHRNA3, MOG, LSP1, MUC6, CD300LG, PADI1, LOC100240735, LILRB4, SIDT1, ABCA9, STOX2, CHRFAM7A, PROC, ANKRD18A, LILRB1, TMEM174, OR11A1, CACNG7, DPYSL5, SRL,
ADAM12, TAF1L, TMC1, FAT3, ADAMTS18, KLK5, GLDC, CNTNAP3, OR4D9, KRTAP11-1, ZNF462, ATP6V1G2, PODN, MRO, DPP6, GOLGA6A, BTBD6, NAALADL2, CCR9, HUNK, GRIK3, FXYD6, DNAH2, B3GAT1, SEPTIN4,
SLC4A4, NOS1, MYO5C, RGS8, VAT1L, LAMA2, SACK1E, ADCY2, NECAB2, DBIL5P2, ESR1, KLK15, DNAH12, PAX5, USH2A, CDH6, HOXD1, FLG, OR4D11, ITK, TNC, RFX4, CLEC5A, ZMAT4, GPC5,
S100A7A, RUFY4, BEST2, ISM2, ATP10B, OR1A1, OR2V2, NAV3, FGF12, NOVA1, MAP7D2, PRELP, OR10P1, LCT, CGNL1, NLRP3, PTPN3, CDHR2, GARIN3, KCNH6, ZHX2, SLC35F1, MEGF11, PAQR5, ZNF385B,
PSD3, PDE6A, ZMYND15, CDYL2, RDH8, MTUS1, OR2T12, EFNA5, RIMS2, LINC03040, CRX, RASGRF1, CYP39A1, OR5AU1, RIMKLA, PRKG1, DLL1, FCAR, JPH2, MED12L, ZNF382, CD6, CDH12, ABCG4, DZIP1,
SLC47A1, ARSI, LRRC19, SIRPB2, GPR148, ACSM2A, COL27A1, PHEX, ACSS3, TFPI2, GRIN2A, FHL1, OPN1SW, DLGAP2, SLC9A7, DDX25, TNR, PPP4R4, ABCA12, CADPS, GDNF, CD34, HS3ST4, WBP2NL, CCL25,
UBL4B, FLJ42393, CYP3A7, KLKP1, CLNK, FST, FCRL5, UNC80, TRIM31, AADACL3, SULT1A4, L3MBTL4, MPPED2, SEC14L5, MGP, DPYSL3, PARVG, EGFR, TUBA3E, FCAMR, PRTG, SLC38A11, WDR87, CCDC190, GRM7,
PLCXD2, EPHA1, RBP1, OR52N4, EFEMP1, MAP9, AP1M2, CELA3A, TAGAP, OR4D10, ACRV1, WWC1, NR5A2, CHIT1, ANGPTL2, PKD1L1, FBXO40, LRRC15, SPSB4, DNAH9, PTCRA, RAPGEF4, RBFOX1, BMP7, IBSP,
PTPRZ1, HOXD3, LPAR6, SCN1A, CNDP1, NRSN1, KRT79, DCX, MARCHF10, NHERF4, CACNA1A, GNAT2, SEC14L3, B4GALT6, AMOT, SLC24A4, IL22RA1, SLIT2, RSPH10B, C1orf115, MNDA, MYO1H, CTNNA3, BEND4, TMEM26,
PCDHGB7, OR2T33, PLXNA4, SEZ6L, CSMD2, AZGP1, GLB1L3, ODF4, RHCG, CDH3, LEP, GCNT1, ALDH3B2, TIAM1, MYOC, SLC34A1, TDRD10, MMP10, FAM153A, MSRB3, OR8G1, ENOX1, FAM151A, PCA3, OR7D4,
MRGPRG, KLK3, KRT19P2, KIR3DX1, OR7G2, SNAP91, FOLH1, ABCC12, ECE2, HMGA2, FLI1, PART1, APOA2, ALOX15, LRRC38, NDST3, BDKRB2, NPNT, FUT7, ZFP3, POTEC, FAT4, TMEM229A, LOC284344, ITPK1-AS1,
LOC375196, PCBP3, CIROZ, CYP2B6, GRIA3, OR10J3, CDHR3, DCLK1, SOX7, ETV3L, ABCC6P1, ZNF470, COL20A1, MMD2, NEK10, MATN3, CCDC68, SLC1A2, NKAIN1, CLIC5, KCNMB2, GJA5, ABCC8, SHBG, C20orf173,
CD209, CHADL, IGFBP2, STK33, RAX, MDFIC, PADI3, DOCK1, GRIK2, SHE, SAMD12, C10orf67, RGS6, GOLGA8G, TMEM220, HLA-G, LOC339803, USP17L2, FCN3, LY9, BMAL2, FOLR3, HRH2, MGAM, EDN2,
NCAN, CYP8B1, MIXL1, RAB36, KIF6, SEZ6, CATSPERB, MS4A14, PTPRM, MUC16, COL4A1, ZNF471, PHLDB2, SORBS2, COL4A6, SCN7A, TMEM132C, OR2Z1, C4BPB, LRRTM4, GLOD5, SLC6A4, MYOM3, SFRP2, KAAG1,
DMP1, PRKACG, DCDC1, RPSAP52, CCL3L3, LENEP, KANK4, OLFML3, HDAC9, PMEPA1, TNFRSF25, NOX4, SLC5A1, CCL22, PRMT8, SLC22A2, KLHL31, ATP13A4, SLC14A2, DMRTA2, CACNA1B, B3GALT2, ALMS1P1, INHBB, PRICKLE2,
BAALC, RET, LPO, SUSD5, GPX2, C3orf70, MAFB, EMX2OS, LOC100133920, CPA4, C1QC, LILRB5, NLRP12, DLGAP1, OR51Q1, CSH2, KLK9, OR1K1, GNLY, KC6, CA7, LAX1, TLE2, HTR1D, NXPH1,
ZNF479, MYT1L, NLGN4X, EPHA8, SLC15A1, GRM4, DTX1, MMRN1, FAM124A, CXCR1, LDB2, SLC26A5, SDR16C5, KRT9, RPRML, VMO1, CMKLR2, COL25A1, PRPS1L1, SPON1, SPATA6, CACNA1D, SLC30A2, SVIL, CABP7,
RAB41, GRM1, MOBP, LOC284632, IL13, WFDC3, CRTAC1, EPB41L4A, NMNAT2, NRG2, DNAI7, MS4A7, VCAN, BARX2, HSPA2, MYCNOS, CES4A, ABLIM1, SLA2, CNTN2, MYL7, KLF17, MAPK4, C16orf90, APOC2,
GABRR2, H4C12, MAGEA9, SALL4, MDFI, FMO1, ADAM28, CALCRL, SLC1A3, PCDH11X, RUNDC3B, HRG, PRG4, SIPA1L2, CPN1, ZNF831, SOX9, KLRD1, MTTP, SYCP3, NR1I2, PPEF2, TCHH, AIRE, ALB,
ZMAT1, GSDMA, SCNN1B, KRT4, OR8H1, MRGPRX2, GABRA5, WNT7B, ARRDC5, SMCR5, CREB3L3, FABP6, ELN, DUSP6, DOCK5, H1-6, LPP, OSCAR, C8orf74, SPRR3, KCNQ5, CYP3A43, FGF23, SV2C, GPR18
